Organism: Mus musculus
Source: Enrichr library TF Perturbations Followed by Expression
Set type: genes differentially expressed after knockdown, knockout, mutation or overexpression of the named gene
Resource: http://www.ncbi.nlm.nih.gov/geo/

Up-regulated or higher (279):
Abracl, AHSA2P, Alb, Anxa2, Anxa5, Ap3s1, Apex1, Aprt, Arhgap5, Arl6ip1, Armcx3, Asah1, Asf1a, Atp5f1c, Atp5pf, Basp1, Bzw1, Cacng7, Cacybp, Calm2, Calu, Capza1, Capza2, Casd1, Cdc123,
Cdk1, Cdk4, Cenpf, Cep20, Cept1, Cetn3, Cfdp1, Chordc1, Cks2, Clk1, Cnbp, Cnpy2, Cnpy4, Col5a2, Cops2, Cox6b1, Cox7a2, Coxfa4, Crabp2, Cryzl1, Csde1, Cse1l, Cthrc1, Cul1, Cul4b,
Dcaf13, Dcn, Ddx3x, Dennd5a, Dnaja1, Dnajc10, Dnajc7, Dnajc8, Dnm3os, Dock11, Dync1i2, Dynll2, E2f5, Eef1a1, Eid1, Eif2s2, Eif3e, Eif4a2, Elp2, Emc2, Ero1a, Exosc9, Fabp7, Fap, Fcf1,
Fen1, Filip1l, Fkbp3, Flrt2, Fmnl2, Fnbp1l, Fstl1, Gabarap, Gap43, Gnai3, Gng3, Gnl3, Gpbp1, Gpn3, Gsta4, Gstm5, Gtf2b, H2az1, H3f3a, Hat1, Haus3, Hmgb1, Hmgcs1, Hnrnpa3, Hnrnpc,
Hnrnpdl, Hnrnph1, Hsp90aa1, Hsp90b1, Idh1, Idi1, Igf1, Immp1l, Itm2a, Kpna2, Kpna3, Kxd1, Lage3, Laptm4a, Ldhb, Lsm3, Luc7l3, Lum, Macroh2a2, Magoh, Mak16, Matr3, Med4, Meg3, Miat,
Mir17hg, Mki67, Mocs2, Pfn2, Mrpl24, Mrps22, Mrps33, Msantd4, Mtx2, Myl6, Naca, Nae1, Nap1l4, Nckap1, Ndufa1, Ndufa2, Ndufa9, Ndufs1, Nedd4, Nme2, Npm1, Nrep, Nsfl1c, Nuf2, Paip2,
Pcbd1, Pcnp, Pdia6, Pex13, Pgrmc1, Pigp, Pigx, Plagl1, Plod2, Plrg1, Polr1h, Polr2b, Polr2g, Postn, Ppia, Ppib, Ppp6c, Prdx1, Prom1, Prpf38a, Prpsap2, Prxl2b, Psma2, Psma3, Psma4,
Psmb3, Psmc6, Ptma, Ptn, Pttg1, Pmp22, Rabggtb, Ranbp1, Rars1, Rars2, Rev3l, Rnd3, Rpl10, Rpl10a, Rpl18a, Rpl22, Rpl22l1, Rpl23, Rpl23a, Rpl26, Rpl31, Rpl34, Rpl35a, Rpl36al, Rpl36a, Rpl38,
Rpl5, Rpl7, Rpl9, Rps14, Rps17, Rps28, Rps29, Rps4x, Rps5, Rps7, Rpsa, Rraga, Sar1b, Sdf2, Sem1, Septin7, Sf3b1, Shcbp1, Ska2, Skp1, Slc22a17, Slc35b1, Slc39a10, Slirp, Smc1a,
Smc4, Snap47, Sncg, Snhg8, Snrpg, Sptssa, Srp9, Ssr3, Stag2, Stmn2, Stmn3, Sub1, Sumo1, Sumo2, Taf13, Tagln3, Tceal1, Tceal8, Tceal9, Tcp1, Tdp2, Tfg, Thoc2, Timm21, Timm8b,
Tma7, Tmem165, Tmem223, Tmem87a, Tmsb4x, Tpm4, Tpt1, Trappc1, Trim33, Tspan6, Ttc3, Uba3, Ube2e1, Uqcrb, Uqcrc2, Usp47, Vat1, Vbp1, Wsb1, Xist, Xpo1, Ywhaq, Zc3h11a, Zc4h2, Zfand6,
Zic1, Zranb2, Zwint

Down-regulated or lower (255):
Fau, Odc1, Hnrnpul1, Trmt112, Aldh9a1, Ybx3, Rbm45, Chchd2, Pabpc4, Rp9, Rps10, Park7, Fth1, Rexo2, Hsp90ab1, Rpl14, Actn4, Rpl8, Snx3, Fam98b, Cyc1, Trappc10, Alad, Arl2bp, Nars1,
Itgb3, Pfn1, H19, Pnpo, Clta, Pfkl, Taldo1, Bex1, Ermap, Kcnn4, Rnf145, Stub1, Mthfd1, Eif4a3, Rfc5, Eif5a, Cox4i1, Fhip2b, Laptm5, Dnmt1, Hexa, Ppbp, Ung, Rpia, Sumo3,
Rrm2, Hspd1, Tomm20, Mpo, Ctnnbl1, Prmt1, Mybbp1a, Fat1, Calr, Myh7, Dnajb1, Cdca5, Lrrc47, Alas2, Rps11, Ppm1g, Ndufb7, Smarcd2, Ppp1ca, Tkt, Fech, Eif3f, Trmt61a, Mthfd1l, Ctss,
Ahcy, Hemgn, Smdt1, Rpl11, Hmgb3, Ndufs7, Ubac1, Anp32b, Ube2v1, Lig1, Ldha, Tspo, Srsf4, Rpl27, Mogs, Rcl1, Rpl19, Prr13, Pycr2, Hnrnpf, Icam4, Gar1, Tal1, Ndufc1, Acsl5,
Hoxc10, Hmbs, Gstp1, Pf4, Aarsd1, Srsf9, Depdc1b, Macroh2a1, Ctsc, Edf1, Apoe, Slc25a37, Eif4b, Lgals1, Ctse, Atad3a, Cks1b, Gata1, Rhag, Rpl18, Pgd, Timm13, Slc4a1, Vdac2, Hars1,
Pigq, Rpl13a, Nelfe, Tmsb10, G3bp1, Ccne1, Sulf2, Tmem101, Rcc2, Cyba, Tuba1b, Eif1, Tpi1, Cdca8, Ywhae, Prpf19, Rpl7a, Eif1b, Pabpc1, MT2A, Gars1, Pcbp1, Snx17, Cdc20, Atf1,
Oaz1, Tubb1, Gpx1, Glrx5, Fbl, Hdgf, Lsm4, Slc39a8, Ubtf, Blvrb, Ran, Rgs10, Rpa1, C1qbp, Klf1, Khk, Ruvbl2, Larp1, Suclg1, Ctbp1, Arhgdia, Nudc, Impdh2, Mdh2, Pkm,
Naxe, Hspa8, Pom121, Lamp1, Rhd, Nudt4, Slc25a3, Myo18a, Htra2, Csf1r, Hunk, Rplp1, Tmem14c, Tpm2, Mcm4, Ahsp, Gga2, Itga2b, Nop53, Ptpa, Plk1, Urod, Lmo2, Ampd2, Plin2,
Tdg, Asns, Eif3d, Eef1d, Cdc6, Eef1g, Slc39a7, Acp5, Atp5f1b, Mrpl2, Piezo1, Psmc5, Vamp8, Phf10, H2ax, Trim25, Prdx2, Etfb, Cmas, Cfl1, Gmpr, Cdkn1c, Cox5b, Rplp2, Pgam1,
Atp6v0c, NR1I4, Mcm5, Rpl28, Pebp1, Cox5a, Mcm2, Ddx39a, Aldoa, Eef2, Pxdn, Coa5, Agpat4, Phb2, Tent5c, Mrpl12, Psmb5, Rplp0, Tuba4a, Tubb2b, Cdt1, Ruvbl1, Sod1, Trim10, Ndufv1,
Psmd3, Rpl36, Mapk1ip1l, Rrs1, Atp5mc3

Gene set: RUNX1 KO MOUSE GSE2592 CREEDSID GENE 278
Study: GSE2592
